Gene list: ZFPM2
Species: Homo sapiens
Database: Harmonizome dataset CM4AI KOLF21J CRISPRi Gene Perturbation Atlas
Description: zinc finger protein, FOG family member 2. The zinc finger protein encoded by this gene is a widely expressed member of the FOG family of transcription factors. The family members modulate the activity of GATA family proteins, which are important regulators of hematopoiesis and cardiogenesis in mammals. It has been demonstrated that the protein can both activate and down-regulate expression of GATA-target genes, suggesting different modulation in different promoter contexts. A related mRNA suggests an alternatively spliced product but this information is not yet fully supported by the sequence. [provided by RefSeq, Jul 2008] (NCBI Entrez Gene Database, 23414)
Set type: gene perturbation
Association: gene-gene perturbation associations by differential expression of gene A following perturbation of gene B
Measurement: gene expression by RNA-seq

Increased expression (230):
FRMD7, PLIN1, PGAM4, HORMAD1, UNC13C, CASP5, CXorf65, TMEM191B, GJB1, MUC5B, DUXB, HPCAL4, SLC5A7, SCARA5, MEP1B, SIX6, TMEM212, FAM90A26, SLFN11, INHBB, LURAP1L, NR1H4, KCNJ5, DSG3, ASB12,
SLC39A12, CPLX1, ZAP70, TMC2, OR4D9, LDHC, SPACA5, ITIH3, TMEM132C, BMP5, BFSP2, TMEM89, UCN2, HCRTR2, STRA8, CXCL8, TRPV6, ADAMTSL5, LCN15, CELA1, CD68, FAM9B, SPMIP10, MYOCOS, FYB1,
CCDC9B, STING1, SULT1B1, ELFN2, ALX4, ELOVL3, PKD2L1, CCN6, EEF1AKMT3, CCDC190, SPMIP7, EPCIP, WASL-DT, NHERF4, LINC02798, TUBB8B, CFAP107, GARIN1A, DYNLT4, FOXN4, TRIM31, TREX2, CD79A, CALCA, DAO,
DSG1, NXPE4, ITK, ACOT4, ZNF594, OR2A25, CATSPER3, SCRT2, OR11A1, IMPG1, SDR16C5, BEST3, ABCB11, RGS21, CDKN2A, PRR4, PGC, C1orf162, GRXCR1, KIAA1755, RORC, SLC6A20, BTNL2, C11orf91, AQP7,
ARR3, RETNLB, ANKRD63, BPIFB1, OLFML1, ADGRA1, CERKL, CST1, CIDEC, SERPIND1, CMTM5, CPZ, SLC40A1, HS3ST6, GP1BB, VAX2, NSUN2, APOC4, CD244, C2CD4A, STIM1, DMRT3, KCNA1, EOMES, BTG4,
GOLGA8G, LRRC24, FOXS1, CFI, PTPN20, CHIT1, EGR3, ACER1, NUPR1, EVPLL, ISLR, DNTT, TEKT2, TEKT1, CHI3L2, CRTAM, NLRP14, SCGB1A1, SCGB3A1, TPRX1, BTBD19, PIK3R6, GRAPL, MSLN, C4BPB,
TMPRSS12, IFITM10, TGM7, KLHL25, RHAG, ZNF648, NEUROD4, NRGN, TLDC2, HHIPL1, PPEF2, TBC1D26, FUT6, CALML6, ACSM4, PMCH, SUN5, MBD5, ZNF681, DICER1, WNK4, ATP1A4, UBN2, COL14A1, BACC1,
HSD11B1, GC, IAPP, SUZ12, LGALS1, TMIGD3, TMED8, AP3D1, USP9X, SPCS3, ETV3, ACSBG2, PTMA, S100A14, TMEM127, ARHGEF7, ZNF682, CTTNBP2NL, PRRG2, RAD21, RARS1, RIC1, DRC9, SUGP1, GCC2,
TCF20, RAD18, GSK3B, PFKM, UTF1, PLA2G4B, RBCK1, RELN, INTS7, TOR1A, MMUT, INPP5E, LXN, PRMT1, LAMA1, DYNLT2B, TSC22D1, GNL3L, VWA5B1, PRUNE1, PHF2, MEF2C, ATP5MC2, NLRP12, SPECC1L,
ZNF626, RUMY1, MOSPD2, HERPUD1, MED19

Decreased expression (110):
SMIM30, FRMD5, MYL9, PHB2, RFT1, SH3D19, SRRM5, NCALD, COXFA4, RHBG, SPEN, LYPD1, SLC30A8, CIITA, MTA1, VCAN, PHF5A, RPS24, ADARB2, MAPK8, PPP1R9B, FPR3, TMIGD2, USH1G, DCAF4L1,
ENPP6, SLC46A2, SFXN3, CLNK, LCN10, FXYD3, KLHL1, ZNF30, RGPD4, SLC16A11, DLX4, ACOT1, IRGM, CCDC42, XKR3, FBXL22, DNAAF19, CIROZ, EEF1A1, PCDHAC1, JSRP1, NOX1, GJD2, PLB1, PLA2G4D,
CPO, TMEM179, DNAJC30, IGSF1, COX8A, AACS, RBBP6, MYADM, FAM76B, ADRA2C, AMT, RBM23, STAU1, PHKG2, POLR2K, EBF4, CCDC62, SBK2, ANKRD61, ZNF837, PPAN, RAB3IP, METTL4, KAZN, TENM4,
HTR7, USP37, ZNF852, METRNL, HSPA5, ACSM6, NCOA4, GNAZ, WDR7, KATNBL1, BMP8A, USP32, ESCO2, MAGEF1, CHRM2, ARHGAP45, FBLL1, IGDCC4, ADAMTS9, MRPL49, UBE2E3, PSMG1, PDLIM3, NSMCE3, TBCC,
STRN, SETDB2, TMEM74B, NPIPA7, ST6GAL2, PTGES3, SIPA1L3, ZBTB42, EFR3B, ATF6B
